# Senicapoc

Organism: Homo sapiens
Source: Harmonizome dataset DeepCoverMOA Drug Mechanisms of Action
Set type: drug perturbation
Association: gene-small molecule associations by differential expression of gene following small molecule perturbation
Measurement: protein expression by mass spectrometry

High expression (100):
- ABCA7 (ATP binding cassette subfamily A member 7)
- CBFA2T2 (CBFA2/RUNX1 partner transcriptional co-repressor 2)
- PCDH1 (protocadherin 1)
- ARHGEF17 (Rho guanine nucleotide exchange factor 17)
- PMS1 (PMS1 homolog 1, mismatch repair system component)
- OSMR (oncostatin M receptor)
- LMOD1 (leiomodin 1)
- MT2A (metallothionein 2A)
- CCDC73 (coiled-coil domain containing 73)
- EEPD1 (endonuclease/exonuclease/phosphatase family domain containing 1)
- MKRN4P (makorin ring finger protein 4, pseudogene)
- B3GALNT2 (beta-1,3-N-acetylgalactosaminyltransferase 2)
- CEP128 (centrosomal protein 128)
- MT1L (metallothionein 1L (pseudogene))
- MT1E (metallothionein 1E)
- SAMD12 (sterile alpha motif domain containing 12)
- IGFN1 (immunoglobulin like and fibronectin type III domain containing 1)
- TULP3 (TUB like protein 3)
- CSNK1G3 (casein kinase 1 gamma 3)
- LYSMD3 (LysM domain containing 3)
- PTTG1IP (PTTG1 interacting protein)
- IFT140 (intraflagellar transport 140)
- EMP3 (epithelial membrane protein 3 (MAM blood group))
- MT1X (metallothionein 1X)
- PHLDB3 (pleckstrin homology like domain family B member 3)
- SYTL4 (synaptotagmin like 4)
- SLC38A2 (solute carrier family 38 member 2)
- PPP1R3D (protein phosphatase 1 regulatory subunit 3D)
- PIAS3 (protein inhibitor of activated STAT 3)
- NCKAP1L (NCK associated protein 1 like)
- RPGRIP1L (RPGRIP1 like)
- SH2D3A (SH2 domain containing 3A)
- TTC7A (tetratricopeptide repeat domain 7A)
- CRIP2 (cysteine rich protein 2)
- RNF8 (ring finger protein 8)
- MRNIP (MRN complex interacting protein)
- FKBP7 (FKBP prolyl isomerase 7)
- HMBOX1 (homeobox containing 1)
- ZIC5 (Zic family zinc finger 5)
- ABHD18 (abhydrolase domain containing 18)
- GALNT6 (polypeptide N-acetylgalactosaminyltransferase 6)
- CAPN15 (calpain 15)
- SH3D19 (SH3 domain containing 19)
- PAXIP1 (PAX interacting protein 1)
- CALU (calumenin)
- ATP2C2 (ATPase secretory pathway Ca2+ transporting 2)
- HMGCR (3-hydroxy-3-methylglutaryl-CoA reductase)
- TCF7 (transcription factor 7)
- SHROOM1 (shroom family member 1)
- RIOK3 (RIO kinase 3)
- MZT2B (mitotic spindle organizing protein 2B)
- TSPOAP1 (TSPO associated protein 1)
- H1-0 (H1.0 linker histone)
- TBC1D31 (TBC1 domain family member 31)
- SRRD (SRR1 domain containing)
- ZNF414 (zinc finger protein 414)
- ZNF48 (zinc finger protein 48)
- ABITRAM (actin binding transcription modulator)
- LRP6 (LDL receptor related protein 6)
- MACIR (macrophage immunometabolism regulator)
- F2RL1 (F2R like trypsin receptor 1)
- MPZL2 (myelin protein zero like 2)
- CLUH (CLUH binding protein of NUMT mRNA)
- TTC8 (tetratricopeptide repeat domain 8)
- ZNF616 (zinc finger protein 616)
- TROAP (trophinin associated protein)
- CRBN (cereblon)
- PHF21A (PHD finger protein 21A)
- NEBL (nebulette)
- DNAJB5 (DnaJ heat shock protein family (Hsp40) member B5)
- RBMS2 (RNA binding motif single stranded interacting protein 2)
- ITPKB (inositol-trisphosphate 3-kinase B)
- PEX5 (peroxisomal biogenesis factor 5)
- FAM241B (family with sequence similarity 241 member B)
- PRKRIP1 (PRKR interacting protein 1)
- LIPA (lipase A, lysosomal acid type)
- FADS3 (fatty acid desaturase 3)
- VAMP4 (vesicle associated membrane protein 4)
- AIF1L (allograft inflammatory factor 1 like)
- NKAPD1 (NKAP domain containing 1)
- SSH2 (slingshot protein phosphatase 2)
- GLCCI1 (glucocorticoid induced 1)
- HOXB4 (homeobox B4)
- EIF3C (eukaryotic translation initiation factor 3 subunit C)
- MARF1 (meiosis regulator and mRNA stability factor 1)
- ANAPC11 (anaphase promoting complex subunit 11)
- ZNF827 (zinc finger protein 827)
- SLC17A5 (solute carrier family 17 member 5)
- C6orf132 (chromosome 6 open reading frame 132)
- SAYSD1 (SAYSVFN motif domain containing 1)
- CRLF1 (cytokine receptor like factor 1)
- LIX1L (limb and CNS expressed 1 like)
- LIMA1 (LIM domain and actin binding 1)
- C5orf34 (chromosome 5 open reading frame 34)
- ANKRD13B (ankyrin repeat domain 13B)
- ESAM (endothelial cell adhesion molecule)
- CHST7 (carbohydrate sulfotransferase 7)
- GKAP1 (G kinase anchoring protein 1)
- PHACTR2 (phosphatase and actin regulator 2)
- BTBD3 (BTB domain containing 3)

Low expression (100):
- NFIX (nuclear factor I X)
- TRIM7 (tripartite motif containing 7)
- B4GAT1 (beta-1,4-glucuronyltransferase 1)
- ATP6V1F (ATPase H+ transporting V1 subunit F)
- TEX15 (testis expressed 15, meiosis and synapsis associated)
- GON7 (GON7 subunit of KEOPS complex)
- PTPRD (protein tyrosine phosphatase receptor type D)
- COMMD3 (COMM domain containing 3)
- S100A14 (S100 calcium binding protein A14)
- STARD10 (StAR related lipid transfer domain containing 10)
- LIPH (lipase H)
- CNTRL (centriolin)
- XTBD1 (XRN2 binding domain containing 1)
- GLRX (glutaredoxin)
- KMT5B (lysine methyltransferase 5B)
- ZNRD2 (zinc ribbon domain containing 2)
- ENTR1 (endosome associated trafficking regulator 1)
- MED22 (mediator complex subunit 22)
- MXRA7 (matrix remodeling associated 7)
- MCFD2 (multiple coagulation factor deficiency 2, ER cargo receptor complex subunit)
- PCNX1 (pecanex 1)
- PIP (prolactin induced protein)
- MIMS2 (mitochondrial inner membrane structural 2)
- ADIRF (adipogenesis regulatory factor)
- VWDE (von Willebrand factor D and EGF domains)
- TAF9B (TATA-box binding protein associated factor 9b)
- DBI (diazepam binding inhibitor, acyl-CoA binding protein)
- MIB2 (MIB E3 ubiquitin protein ligase 2)
- BRK1 (BRICK1 subunit of SCAR/WAVE actin nucleating complex)
- ZFP62 (ZFP62 zinc finger protein)
- RAPGEF5 (Rap guanine nucleotide exchange factor 5)
- USP20 (ubiquitin specific peptidase 20)
- PKHD1 (PKHD1 ciliary IPT domain containing fibrocystin/polyductin)
- NDFIP1 (Nedd4 family interacting protein 1)
- ST6GALNAC4 (ST6 N-acetylgalactosaminide alpha-2,6-sialyltransferase 4)
- NUCB1 (nucleobindin 1)
- SYNE1 (spectrin repeat containing nuclear envelope protein 1)
- MR1 (major histocompatibility complex, class I-related)
- CLTA (clathrin light chain A)
- FXN (frataxin)
- NALCN (sodium leak channel, non-selective)
- FBXO44 (F-box protein 44)
- CEP83 (centrosomal protein 83)
- ERH (ERH mRNA splicing and mitosis factor)
- IRAK1 (interleukin 1 receptor associated kinase 1)
- SNCA (synuclein alpha)
- TENM2 (teneurin transmembrane protein 2)
- HYPK (huntingtin interacting protein K)
- RPE (ribulose-5-phosphate-3-epimerase)
- MDP1 (magnesium dependent phosphatase 1)
- CD99 (CD99 molecule (Xg blood group))
- TOMM5 (translocase of outer mitochondrial membrane 5)
- PDE4B (phosphodiesterase 4B)
- DOHH (deoxyhypusine hydroxylase)
- CUTA (cutA divalent cation tolerance homolog)
- TIMCC (TIM double twin CX3C motif chaperone)
- TMEM177 (transmembrane protein 177)
- KIZ (kizuna centrosomal protein)
- MINDY4 (MINDY lysine 48 deubiquitinase 4)
- ZRANB1 (zinc finger RANBP2-type containing 1)
- FYRD1 (FYRN and FYRC domains INO80 complex interactor 1)
- PLEKHF1 (pleckstrin homology and FYVE domain containing 1)
- UBQLN2 (ubiquilin 2)
- TMSB10 (thymosin beta 10)
- LGALS1 (galectin 1)
- HPCAL4 (hippocalcin like 4)
- MRPL12 (mitochondrial ribosomal protein L12)
- CCPG1 (cell cycle progression 1)
- ZNF639 (zinc finger protein 639)
- CLTCL1 (clathrin heavy chain like 1)
- NFKBIE (NFKB inhibitor epsilon)
- BCAS2 (BCAS2 pre-mRNA processing factor)
- CSTF2 (cleavage stimulation factor subunit 2)
- DGKH (diacylglycerol kinase eta)
- EGR1 (early growth response 1)
- RIMOC1 (RAB7A interacting MON1-CCZ1 complex subunit 1)
- STK36 (serine/threonine kinase 36)
- RTRAF (RNA transcription, translation and transport factor)
- NECTIN1 (nectin cell adhesion molecule 1)
- PCBD1 (pterin-4 alpha-carbinolamine dehydratase 1)
- UNC80 (unc-80 subunit of NALCN channel complex)
- ATP5PF (ATP synthase peripheral stalk subunit F6)
- ZBED4 (zinc finger BED-type containing 4)
- REX1BD (required for excision 1-B domain containing)
- GCSH (glycine cleavage system protein H)
- GRAMD1A (GRAM domain containing 1A)
- SRI (sorcin)
- TNFRSF21 (TNF receptor superfamily member 21)
- ASH1L (ASH1 like histone lysine methyltransferase)
- LYSMD1 (LysM domain containing 1)
- RAB17 (RAB17, member RAS oncogene family)
- ELAC1 (elaC ribonuclease Z 1)
- LIMCH1 (LIM and calponin homology domains 1)
- LATS2 (large tumor suppressor kinase 2)
- MCOLN1 (mucolipin TRP cation channel 1)
- MRPL50 (mitochondrial ribosomal protein L50)
- EEF2KMT (eukaryotic elongation factor 2 lysine methyltransferase)
- CEP89 (centrosomal protein 89)
- ALS2CL (ALS2 C-terminal like)
- C14orf93 (chromosome 14 open reading frame 93)

Link: https://pubchem.ncbi.nlm.nih.gov/compound/216327
